Organism: Mus musculus
Source: Enrichr library RNAseq Automatic GEO Signatures Mouse
Set type: genes differentially expressed between conditions of a GEO RNA-seq study

Up-regulated or higher (250):
4833420G17Rik, Abcc5, Abl1, AC149090.1, Acox1, Acox3, Acp2, Adap1, Agl, Ahnak2, Akap8, Aldh4a1, Als2cl, Aplf, Arap1, Arhgap10, Atad2, Atad5, Atg5, B3galnt2, Bad, Banp, Bcl2l12, Brms1l, Btd,
Camk2g, Ccdc93, Ccp110, Cd82, Cd8a, Cdip1, Cep152, Cfap410, Chaf1a, Clcn7, Clock, Cnpy4, Colgalt1, Coprs, Cpne2, Creg1, Ctns, Ctsw, Cyria, D2hgdh, Dag1, Dapk1, Dbf4, Dennd6a, Depdc5,
Dffa, Dgkq, Dhx29, Dip2a, Dis3l, Dpp7, Drosha, Dsn1, Dusp3, Dvl2, Dzank1, E2f6, Ehmt1, Entpd6, Ercc4, Fam168a, Fam20c, Fam216a, Fam50a, Fam76b, Fbxl19, Fbxl4, Fbxo22, Fcho1, Fdft1,
Fgd2, Fignl2, Fkbpl, Flcn, Fnip2, Frey1, Fsbp, Galk2, Galnt10, Galnt6, Gdpd1, Gins3, GM20388, Gm4767, Gnpda1, Golga1, Gp6, Gpat2, Gpld1, Gpr137b, Gsta3, Gsr, Hars2, Hectd3, Hgsnat,
Hmgcl, Hpgds, Hps5, Hsdl1, Htatip2, Hvcn1, Hyal2, Icmt, Ifngr1, Igsf6, Incenp, Ivd, Kcnj2, Kif16b, Large1, Leprot, Lrp8, Ly9, Madd, Mat2a, Mcm3, Mcm4, Metap1d, Mgme1, Micu1,
Mink1, Mipep, Mmaa, Mospd2, Mphosph8, Mrtfb, Ms4a7, Msrb1, Mtmr1, Myo1f, Naa40, Naglu, Ncbp2as2, Nhlrc3, Nisch, Nlk, Nrg4, Nsd1, Nuak1, Ogt, Osbpl3, Ostm1, Pafah2, Paip2b, Pcx,
Pcyt2, Peli3, Pfkfb2, Pgap1, Pgap3, Phka1, Pkn1, Plcb2, Pld2, Plekha8, Polb, Ppm1h, Prdm10, Prkcd, Prmt9, Psma1, Ptger1, Pmp22, Pygb, Ralgps1, Rap2b, Rdh16, Renbp, Rev1, Rgl2,
Rhbdl1, Rhot2, Rnf169, RP23-145I16.3, Rps6ka1, Rrad, Rubcn, Rxra, S100a4, Septin8, Sh3bgrl2, Sirt7, Slc11a1, Slc13a4, Slc16a10, Slc22a5, Slc25a13, Slc25a45, Slc27a1, Slc35f6, Slc43a2, Slc48a1, Slc49a3, Slc66a1, Slc6a8,
Slc8b1, Smpd1, Snx21, Soat1, Spats2, Add1, Srpk2, Taok2, Tax1bp3, Tbc1d24, Tbc1d2b, Tbc1d8b, Tbc1d9b, Tcirg1, Tcp11l1, Tenm1, Tgfbrap1, Tia1, Tlr13, Tmem106b, Tmem120a, Tor1b, Tor2a, Tpra1, Ttf2,
Tuba4a, Tubb2a, Tubg1, Ube2q2, Usp3, Usp35, Vav2, Vps18, Vps26c, Vps33a, Washc2, Wdr13, Wdr6, Wdr76, Wdr81, Wdr91, Xylt2, Zfp1003, Zfp276, Zfp397, Zfp758, Zfp942, Zfp991, Zfp995, Zhx3

Down-regulated or lower (250):
Thap6, Gm17455, Stard3, Pdzk1ip1, Cd53, Acp5, Rgs2, 4930523C07Rik, Srgn, Mmp3, Ptgdr, Apold1, Penk, Bmp7, Zfp777, Epdr1, Fam72a, Emp1, Med14, Heg1, Il2ra, Daxx, Rcan1, Tspan5, Dlc1,
Tent4a, Dpysl3, Fbxo4, Kit, Alox12, 9930022D16Rik, Chmp4b, Arhgap6, Rgs7bp, Tnfsf4, Hsh2d, Crim1, Gng11, Rnf157, Aebp1, Fmn1, Cpvl, Fam3b, Tox2, Ttc39b, Ifnb1, Cd34, Cd164, B3gnt7, Serpina3c,
Galnt3, Scimp, Areg, Jaml, Dpep2, Tnfsf15, Camk2n1, Gpr68, Steap4, Ndst3, Pop4, Six1, Tcof1, Gimap1, Ccl11, Tcf4, Atp10a, Gstt4, Phldb2, Serpind1, Tnfaip6, Il2, Lyve1, Gm13669, Cdk14,
Med12l, Pkp2, Pttg1, Retreg1, Rsbn1l, Gpr33, Tnfsf8, Macroh2a1, Rab21, F9, Tbx21, Pnpt1, Laptm4b, Aig1, Usp45, Cped1, F5, Tmem120b, Samd4, Nts, Bltp3b, Serpinb10, Erich1, Nupr1, Rasgrp3,
Elfn1, Ptpn22, Bdh2, Abca13, Ubald2, Oas1d, Tbkbp1, Plcd1, Exoc6b, Slc39a8, Fgfbp3, Crabp2, Gpr176, Gimap6, Il23a, Sytl3, Paqr3, Btg1, Noc4l, Gimap4, Ucp3, B4galt3, Fh1, Adamts6, Vsir,
Hectd2, Rnf125, Cish, Ptger2, Ccnd1, Prnp, Znrf3, Zbtb32, Tnfrsf25, Dennd3, Dus2, Supt3, P2rx1, Opn3, Bcl2, Sema3c, Slc1a5, Tnfsf18, Pla1a, Gem, Axl, Ppm1j, Ndfip1, Ahcyl2, Plod2,
Bco2, Naa25, Slc9b2, Lamc2, Boc, RP24-243J4.5, Bzw2, P2ry10b, Eda2r, Jund, Gimap9, Gpr171, Atad1, Gfod1, Ccl24, Ca2, Dr1, Sphk1, Gm14519, Nhsl1, Irf4, Nek8, Amz2, Flt1, Ank,
Lif, Akt2, Mtap, Whrn, Ca5b, Tuba8, GM10721, Hus1, Faah, Clcf1, Ildr1, Gfpt2, Shc4, Fyn, Gfra1, Gja4, Cd80, Fermt2, Timeless, Ppme1, Ttc9, Nr4a3, Dpep3, Dnajb13, Nyap2,
Nsf, Map1b, Cass4, Cox17, Adrb3, Nf2, Fn1, Cacng4, Homer1, GM10800, Oas1g, Osmr, Rgs16, Stk38l, Stom, Ptma, Wdr25, Tnn, Igf1r, Ca4, Gpr34, Gpat3, Coch, Zfp961, Nfyb,
Inpp4b, Lrrc66, Lap3, Myo1d, Gm20693, Enkur, Il1rap, Serping1, Shisal2b, Lnpk, Tagap, Trim34b, Pkp1, Tead1, Gja1, Hopx, Has1, Rnd1, Megf9, Bmp2, Sik3, Sema7a, Il18, Gimap5, Ifih1

Gene set: 2-Deoxyglucose Response Upr Stimuli GSE135386 1
Study: GSE135386
